# Everolimus_NCI-H23

Organism: Homo sapiens
Source: Harmonizome dataset Tahoe Therapeutics Tahoe 100M Perturbation Atlas
Set type: drug perturbation
Association: gene-drug perturbation associations by differential expression of gene following drug perturbation
Measurement: gene expression by RNA-seq

Everolimus perturbation in NCI-H23 cell line (Tahoe Therapeutics)

Increased expression (100):
HSP90AB1, HSP90AA1, AKAP12, HERC4, MDGA2, EIF4G3, INTS6, WNT2B, NFAT5, DNAJA1, ZSWIM6, EIF2AK2, RPS3, AEBP2, ELL2, PDE4D, HOMER1, ITPR2, MCL1, IFI6, RPS12, KTN1, VMP1, GBE1, PDLIM5,
RAB7A, PRELID2, PTP4A2, MORF4L2, WWOX, AFF3, HIVEP2, C6orf62, ANO6, ARIH1, DNAJC10, ZCCHC7, PRH1, RPS7, ATP1B3, SEMA3C, PRKCE, JMJD1C, BZW1, RPS8, LRPPRC, SCD, SNAP25, REL, WNK1,
EIF4G2, SERBP1, TIPARP, MBD5, SIK3, BRD2, TOP1, TPM3, STAT1, OGT, MAN1A2, HYOU1, DOCK5, ATP13A3, GOLGB1, CSNK1A1, AKAP9, DCAF10, NIPBL, TRIM59, STAU1, HSPA8, CDK13, PHF3, ERRFI1,
TPI1, IPO7, HSPD1, YAP1, AGO3, DOCK1, FERMT2, DST, NBEAL1, EIF5B, KMT5B, SEPTIN2, PITPNC1, VCL, ENO1, PCDH7, RAB10, SET, DNAJC5, MACROD2, PPP6R3, ASCC3, R3HDM2, CRY1, EPC2

Decreased expression (100):
- GAPDH (glyceraldehyde-3-phosphate dehydrogenase)
- PABPC1 (poly(A) binding protein cytoplasmic 1)
- TXNRD1 (thioredoxin reductase 1)
- NCAPD2 (non-SMC condensin I complex subunit D2)
- TMSB10 (thymosin beta 10)
- TFPI2 (tissue factor pathway inhibitor 2)
- RAD51B (RAD51 paralog B)
- TOP2A (DNA topoisomerase II alpha)
- RPL35A (ribosomal protein L35a)
- PTMA (prothymosin alpha)
- UBC (ubiquitin C)
- RPS21 (ribosomal protein S21)
- PHIP (PHIP subunit of CUL4-Ring ligase complex)
- THSD4 (thrombospondin type 1 domain containing 4)
- HSPA5 (heat shock protein family A (Hsp70) member 5)
- ATP5F1B (ATP synthase F1 subunit beta)
- CAPZA1 (capping actin protein of muscle Z-line subunit alpha 1)
- NUCKS1 (nuclear casein kinase and cyclin dependent kinase substrate 1)
- DIAPH3 (diaphanous related formin 3)
- RTN4 (reticulon 4)
- MIS18BP1 (MIS18 binding protein 1)
- PFN1 (profilin 1)
- SMC4 (structural maintenance of chromosomes 4)
- POLR2A (RNA polymerase II subunit A)
- CENPF (centromere protein F)
- AHNAK (AHNAK nucleoprotein)
- EEF2 (eukaryotic translation elongation factor 2)
- ZMYND8 (zinc finger MYND-type containing 8)
- DEK (DEK proto-oncogene)
- XPO1 (exportin 1)
- POTEF (POTE ankyrin domain family member F)
- MKI67 (marker of proliferation Ki-67)
- GRAMD1B (GRAM domain containing 1B)
- PHLDB2 (pleckstrin homology like domain family B member 2)
- EIF1 (eukaryotic translation initiation factor 1)
- SLC2A3 (solute carrier family 2 member 3)
- ACTG1 (actin gamma 1)
- SLC38A2 (solute carrier family 38 member 2)
- H1-0 (H1.0 linker histone)
- WASF2 (WASP family member 2)
- IGF2 (insulin like growth factor 2)
- BBX (BBX high mobility group box domain containing)
- BUB1 (BUB1 mitotic checkpoint serine/threonine kinase)
- TRIO (trio Rho guanine nucleotide exchange factor)
- SRGAP1 (SLIT-ROBO Rho GTPase activating protein 1)
- KMT2A (lysine methyltransferase 2A)
- DDX17 (DEAD-box helicase 17)
- WSB1 (WD repeat and SOCS box containing 1)
- SIN3A (SIN3 transcription regulator family member A)
- PGK1 (phosphoglycerate kinase 1)
- AP2B1 (adaptor related protein complex 2 subunit beta 1)
- RPS15 (ribosomal protein S15)
- RPS29 (ribosomal protein S29)
- SMAD3 (SMAD family member 3)
- RBM39 (RNA binding motif protein 39)
- ZFR (zinc finger RNA binding protein)
- ANKRD28 (ankyrin repeat domain 28)
- TPX2 (TPX2 microtubule nucleation factor)
- KIF18B (kinesin family member 18B)
- EGR1 (early growth response 1)
- NCOR1 (nuclear receptor corepressor 1)
- RPS27A (ribosomal protein S27a)
- RPL8 (ribosomal protein L8)
- LUC7L3 (LUC7 like 3 pre-mRNA splicing factor)
- HMGA1 (high mobility group AT-hook 1)
- DLGAP5 (DLG associated protein 5)
- ADAR (adenosine deaminase RNA specific)
- TM4SF1 (transmembrane 4 L six family member 1)
- ADGRG6 (adhesion G protein-coupled receptor G6)
- SRBD1 (S1 RNA binding domain 1)
- PAICS (phosphoribosylaminoimidazole carboxylase and phosphoribosylaminoimidazolesuccinocarboxamide synthase)
- CEP95 (centrosomal protein 95)
- TPM2 (tropomyosin 2)
- ANLN (anillin, actin binding protein)
- MYL12B (myosin light chain 12B)
- TMEM165 (transmembrane protein 165)
- PPP2R5E (protein phosphatase 2 regulatory subunit B'epsilon)
- BASP1 (brain abundant membrane attached signal protein 1)
- RPS19 (ribosomal protein S19)
- PRR11 (proline rich 11)
- LDHB (lactate dehydrogenase B)
- SCAF11 (SR-related CTD associated factor 11)
- ANP32E (acidic nuclear phosphoprotein 32 family member E)
- RPS6 (ribosomal protein S6)
- SRPK1 (SRSF protein kinase 1)
- MT1X (metallothionein 1X)
- HNRNPK (heterogeneous nuclear ribonucleoprotein K)
- ANKRD36 (ankyrin repeat domain 36)
- CALM2 (calmodulin 2)
- RLIM (ring finger protein, LIM domain interacting)
- MELK (maternal embryonic leucine zipper kinase)
- GPSM2 (G protein signaling modulator 2)
- GLO1 (glyoxalase I)
- SRPK2 (SRSF protein kinase 2)
- LATS2 (large tumor suppressor kinase 2)
- LOC112694756 (uncharaterized LOC112694756)
- ADAM9 (ADAM metallopeptidase domain 9)
- PDIA6 (protein disulfide isomerase family A member 6)
- UBE2K (ubiquitin conjugating enzyme E2 K)
- KDM3A (lysine demethylase 3A)
